Perturbed factor: EP300 (DataSet_03_065)
Organism: Homo sapiens
Source: KnockTF
Method: differential expression after knockdown or knockout of a transcription factor or cofactor; direction is not given

Most changed genes, in the source's order (500):
IFNA21, IL1RN, AGR2, PHLDB2, DNASE1L3, COLEC12, ACTN2, PEG3, HES1, KRT6C, PGC, ELF3, SLC15A2, PTPRR, AZGP1, PKIB, ST6GALNAC1, CA12, MMP13, LCP1, RHOH, PRR15L, ALDH1A3, SYTL2, CLU,
SI, MYOZ1, PHLDA2, SERPIND1, MID1, S100A11, CYP3A7, VAV3, ACP3, MICAL1, CYP3A4, CLGN, SDC4, TMPRSS2, ANXA2, CLDN8, IGFBP3, CALD1, TRPM8, NUCB2, KLK2, NPC1, OCLN, CD69, INHBB,
HIP1, RALB, SOD3, COL5A2, INPP4B, STK17B, SELENBP1, CENPE, PIK3R1, FASN, TRPC1, DDC, PGM3, GPR158, AMD1, SCN1B, ATP11A, PCDH1, QSOX1, LRRC31, HSD17B2, KLF10, PPIC, NPPC, HTATIP2,
TRPV6, PAQR8, LIFR, TRIM36, INSIG1, B4GALT1, SCNN1A, KCNAB3, CYP11A1, APOBEC3B, EAF2, EXTL2, EP300, MAPK6, HOMER2, MATN2, EFNA5, SOX4, KRT8, LMO2, EXO1, XBP1, TOB1, PMAIP1, MME,
HERC3, VEGFB, MAP3K8, ALDH4A1, NCOA7, NET1, SMAD6, GALNT3, CDC6, AFF1, PDIA5, DTL, GSR, GLUD1, MUC20, GOLIM4, NAIP, SMARCA1, MAK, RNF182, H1-0, PAM, ADAM9, MANEA, IDH1,
UAP1, ERBB2, ADD3, DHCR24, MMD, NCOR2, GSTT2, MYC, HSD3B1, RUNX2, WDHD1, ATF3, HOXC13, GSTA2, NUP58, FYRD1, LRRN1, COL16A1, FHL2, KIF20A, GAS2L1, CCNA2, ABCC4, CPD, SUSD6,
EGR3, KLK3, SLC12A1, PPP3CB, ATP2B1, INPP5D, MCCC2, ATP1B1, KRT18, NCOA6, MEST, EGFR, AKR1C1, ID2, AMIGO2, KDELR3, MAGEA11, BRCA1, MOCOS, ACTN1, UGDH, PPP2R2A, ABCC1, CHAF1B, ACTN4,
SLC22A3, GCLM, CLDN12, APOD, PRKAA1, CRIP1, ARHGAP11A, ENPP5, DECR1, DSCC1, ECM1, RHOU, FMO5, PACSIN2, IL1R1, ERO1A, ARF6, RHOB, TFRC, HOXC9, RNF6, GHR, RAB27A, SPDEF, SLC16A6,
SMAD3, PDE9A, TRPS1, PIK3CB, MTHFR, NFIL3, TFPI, EMP2, STS, SYT1, SSR3, TMC6, SLC22A1, P4HA1, MT1B, GCG, ABCG1, NFKBIA, PAQR5, KYNU, CDK8, LAMC1, TIMP1, HK1, CFTR,
DDR1, SHMT2, CCL5, ASAH1, PPM1D, LRRFIP2, SFRP1, ZNF267, GEM, MAZ, CDK6, SLCO1B3, BCHE, LPP, MAPK8, ADORA2B, STAT3, HSPA2, ID1, RCAN1, ACKR3, SMS, ZNF184, F2RL1, GNL1,
GOLPH3, SPP1, IGF1, SIRT1, DDO, ETFA, GCH1, SERPINB10, UCHL5, CCND1, PAK2, LPGAT1, DSP, CD302, AKAP1, LMAN1, GATA2, PCSK6, GLI2, PRIM1, GADD45G, EEF1E1, PSMC3IP, KDM5B, TBP,
FERMT2, LRBA, ACTR3, CYP19A1, TUBGCP3, SNRK, SUOX, SMPD1, XPC, JUP, NEDD4L, PRKAR1A, MSMO1, CYP1A2, EFCAB6, PRKACB, FKBP4, HYAL3, ABI2, LASP1, USP10, PRAME, ADCYAP1, SMARCD3, PGK1,
HMGN3, SRD5A1, HMBS, TFG, BMPR1A, ACADSB, GNAI2, GLRX2, SENP1, NCOA3, DNAJC3, TMED2, ACSL3, COL13A1, PXN, HIBADH, ACAD8, EPHA1, ACHE, CDC25C, CXCL8, MKLN1, CENPQ, AP1B1, SNX25,
DHRS2, PGRMC2, GNB4, ZNF133, YWHAH, AKR1D1, BTD, GPI, CYP1A1, IDI1, SQSTM1, NAT1, HEY1, CIRBP, MPHOSPH9, GCHFR, LOXL2, TRPV5, ASRGL1, RPS6KA1, TGIF1, NCOA1, KDELR2, MYLK, SIX1,
ENPP1, H3C10, CEBPG, SLC4A3, ELL2, TSHB, RAP1B, LSS, RNF4, PPIB, HEY2, NR2C1, IFNGR2, HS3ST1, ABHD2, PTPN12, LAT2, CFHR4, ST8SIA1, THBS1, SPDL1, GALK2, PLA2G4A, PAQR6, COMT,
ITGB5, LRPAP1, NFKB1, IRF2, PFDN5, COL4A1, DLX1, CSN3, SREBF1, TXNIP, KLF5, ROR1, DSC2, PMM2, ERI2, NEFL, RAN, ACAT1, TRAM2, ME2, TIA1, B2M, CCNF, ATF4, INPP5A,
BTG3, ARID1A, RELN, GCSH, ENO2, HNRNPF, THOC1, OSR2, CYP51A1, WDR77, NMI, APP, APPBP2, FABP2, CPS1, HERC1, TNRC6B, SEL1L, SLBP, CEACAM5, MTDH, RLN2, TARP, ZNF211, CNP,
PTPN9, PSMA6, SMAD7, EPHA3, CBLB, GZMA, RAB6A, SEMA5A, ITGAV, PKN1, KAT5, WWTR1, GABRB3, NIPSNAP3A, GLIPR1, ST3GAL1, TCEA1, HPRT1, PGF, TIGD1, TBC1D1, UGT2B15, PIAS2, CD59, SEC24A,
HCCS, ANTXR1, FAM3C, PITPNB, PDE4A, SRSF2, PBX2, USP14, HSD17B3, NUDT4, ETV6, SORT1, SQLE, UBE2E2, PPFIBP1, NCOA4, ADH5, FADS1, ARPC1B, ADSS2, EIF3I, TRIM68, RIPK4, CBX1, ESD,
GUSB, PSMD14, TARBP1, PIAS4, EPHB4, ARHGEF12, CTDSP2, PTK2, ABR, IGF2, NCKAP1L, CCNG2, EDA, SERP1, PRDX3, RAB1A, STUB1, TLE1, SERPINI1, CITED2, P4HB, IL11, MEF2A, IQGAP2, PRDX1
